Organism: Mus musculus
Source: Enrichr library RNAseq Automatic GEO Signatures Mouse
Set type: genes differentially expressed between conditions of a GEO RNA-seq study

Up-regulated or higher (250):
Sync, Dcx, Atp2a1, Spg21, Myl1, Tmem201, Ntn4, Hspa4l, Serbp1, Tpd52, Myh8, Bin1, Psat1, Cap2, Lama5, Map2, Myom1, Tbc1d8, Dok7, Afap1l1, Dusp4, Slc29a1, Msi2, Rbm24, Fndc5,
Heatr1, Palmd, Nup210, Ctnnal1, Pde1c, Ppp1r14b, Chrna4, Mif, Rapsn, Gpc1, Pip4k2a, Styxl2, Dmpk, Hook2, Cavin2, Sytl2, Ank1, Rtn2, Acta2, Srl, Efhd2, Inka2, Myzap, Iqsec3, Tnnt2,
Kcnk13, Akap6, Dync1i1, Mymx, Olfml2b, Rb1, Ahcyl, Sema6b, Arhgef2, Rragd, Pdlim4, Jam3, Ntrk1, Zfp568, Tead4, Cdk5r1, Slc25a5, Jph1, Cecr2, Slc7a2, Pa2g4, Cpap, Cct2, Hes6, 1110002E22Rik,
Ccdc88c, Ttll7, Foxo4, Heyl, Baz1a, Msc, Myo16, Cryab, Arhgap29, Zbtb18, Nectin1, Ralgps2, Zswim6, Smarcd3, Myo10, Jph2, Stard13, Sh3glb1, Neb, Lta4h, Fam53b, Naca, Ryr1, Prune2, Tagln,
Tuba4a, Traf3ip3, Lsm6, Shisal1, Nes, Btbd17, Usp20, Ppat, Tnnt1, Mcam, Anks1, Zfp106, Macrod1, Smyd1, Chrng, Plxna2, Klhl31, Sox8, Tmem123, Map3k20, Frmpd1, Cnr1, Sh2b2, Chrnb1, Fitm1,
Mstn, Rab3ip, H2az1, Pitx3, Celf1, Akr1b1, Klhl41, Shmt1, Kcnh2, Arpp21, Fbxo17, Ccser2, Mef2c, Mylpf, Chn2, Chrnd, Pax7, Nexn, Jsrp1, Tnni2, Trim55, Gpt2, Pnma8b, Sgca, Mamstr,
Eya4, Megf10, Tnni1, Plekhh1, Mthfd1l, Sms, Myo18b, Hdac11, Hip1, Prmt1, Actc1, Itga7, Hspa9, Cdc25b, Mymk, Ccne1, Lfng, Col19a1, Stac3, Gatm, Ccdc141, Pcbp4, Fndc3c1, Chrna1, Atp5f1b,
Septin4, Dtx4, Fgfr4, Scarb2, Chd7, Tnik, Nucleolin, Pdgfa, Cep41, Cdkn1a, Vgll3, Cdh15, Mylk4, Cct7, C1qbp, Mtr, Myod1, Dll1, Erbb3, Rassf4, Cox5a, E2f2, Epb41l5, Tln2, Sacs,
Rps6ka2, Rbm20, Myh3, Tm6sf1, Arhgap39, Cables1, Aif1l, Lmnb2, Prox1, Vgll2, Iffo1, Hsph1, Synpo2l, Uck2, Purb, Mycl, Rgs16, Des, Eno1, Rapgefl1, Myog, Parm1, Pde2a, Moxd1, Musk,
Kcne5, Itgb6, Tpm2, Pex19, Alpk3, Cdkn1c, Ablim3, Pgk1, Notch3, Ccdc134, Vasp, Hspd1, Ube2c, Cd82, Unc45b, Bcar3, Bcam, Frmd4b, Tspan12, Deptor, Ddx21, Dpysl4, Scn3b, Dock10, N4bp3

Down-regulated or lower (250):
2510009E07Rik Abca1 Abca9 Abi3bp Adam15 Adamts10 Adamts12 Adamts16 Adamts17 Adamts2 Adamts9 Adamtsl1 Adcy5 Add3 Aebp1 Aff3 Agtr2 Akap12 Aldh1a2 Amot Angptl1 Anpep Anxa5 App Arap1
Arhgap20 Arhgap31 Arsa Arsb Aspn Axl Begain Bgn Bicc1 Bmp1 Boc C1qtnf6 Cacna1g Ccnd2 Cd248 Cd81 Cdh11 Cebpa Cercam Chpf2 Ckap4 Clu Cnot12 Cntfr Col12a1
Col14a1 Col16a1 Col1a1 Col1a2 Col3a1 Col5a1 Col5a2 Col5a3 Col6a1 Col6a2 Col6a3 Col8a2 Colec12 Cpe Cped1 Cpxm1 Creb3l1 Csf1 Cthrc1 Cxcl12 D430019H16Rik Dab2 Dcn Ddr2 Dkk2
Dnm1 Dpt Dpysl3 Efemp1 Efemp2 Efnb2 Egfl6 Egflam Eif2ak3 Elf4 Eln Emilin2 Emilin3 Ephb2 Fam114a1 Fam171a1 Fat4 Fbln2 Fbln5 Fkbp10 Fkbp14 Flrt2 Fosb Fstl1 Gaa
Galnt10 Galnt17 Gap43 Gdf10 Gja1 Glt8d2 Gpc3 Gpc6 Gpr153 Grn Gsn Hic1 Ifitm2 Igf1 Igfbp4 Igsf10 Il11ra1 Islr Itga5 Itgb5 Itm2c Kcp Kctd12 Kdelr3 Kitl
Klf2 Klf4 Lamb2 Lasp1 Ldb2 Lepr Lhfpl2 Lox Loxl2 Lrp1 Lrrc17 Lum Ly6h Maged2 Man1a Marveld1 Matn2 Megf6 Meis2 Meox1 Meox2 Mfap2 Mfap4 Mfhas1 Mmp14
Mmp16 Mmp2 Mn1 Mrc2 Mxra8 Ndnf Nfatc4 Nid1 Nid2 Nlgn2 Npdc1 Npr2 Nrp1 Nrp2 Ntm Ntrk2 Ntrk3 Nynrin Oaf Ogn Olfml3 Osr1 P3h1 P3h3 Pamr1
Pcsk5 Pdgfra Pdzd2 Pear1 Phex Piezo2 Pkdcc Plpp3 Plxdc2 Postn Prrt2 Prrx1 Prss35 Ptges Ptpn13 Tns1 Rab43 Rai14 Rassf2 Rassf8 Rcn3 Reck Rhoc Rnase4 Rrbp1
Rusc2 S100a6 Scara3 Scara5 Sdk1 Selenom Selenop Sema3c Sema3d Sema3f Sema5a Sema5b Sema6c Serpine2 Serpinf1 Serping1 Sfrp1 Sfrp2 Shank1 Slc14a1 Smarca2 Smoc2 Sned1 Sparc Sparcl1
Spon2 Srpx Sulf1 Sulf2 Svep1 Syt13 Tenm3 Tgfbr2 Tgfbr3 Thbs1 Thbs2 Thbs3 Thbs4 Timp2 Tmeff2 Tmem26 Tnfaip6 Tns2 Trabd2b Tril Triobp Tshz2 Vat1 Wfikkn2 Wnt2b

Gene list: Ebf2 Marker Beige Adipogenic GSE60441 1
Study: GSE60441
